CAL-101
Homo sapiens, Enrichr library Proteomics Drug Atlas 2023

Set type: proteins whose abundance changes after treatment with a compound
Resource: https://www.nature.com/articles/s41587-022-01539-0

Up-regulated or higher (145):
- CELSR2 (cadherin EGF LAG seven-pass G-type receptor 2)
- HSPA1L (heat shock protein family A (Hsp70) member 1 like)
- MSRB2 (methionine sulfoxide reductase B2)
- GREB1L (GREB1 like retinoic acid receptor coactivator)
- NEBL (nebulette)
- MAGEE1 (MAGE family member E1)
- NPRL3 (NPR3 like, GATOR1 complex subunit)
- EPM2AIP1 (EPM2A interacting protein 1)
- TANC2 (tetratricopeptide repeat, ankyrin repeat and coiled-coil containing 2)
- VGF (VGF nerve growth factor inducible)
- ALPK3 (alpha kinase 3)
- PIP (prolactin induced protein)
- INAVA (innate immunity activator)
- GXYLT1 (glucoside xylosyltransferase 1)
- FBXL8 (F-box and leucine rich repeat protein 8)
- YBX3 (Y-box binding protein 3)
- SCARA3 (scavenger receptor class A member 3)
- CYB5B (cytochrome b5 type B)
- PIMREG (PICALM interacting mitotic regulator)
- DDAH2 (DDAH family member 2, ADMA-independent)
- ARHGEF40 (Rho guanine nucleotide exchange factor 40)
- NADK (NAD kinase)
- ARSB (arylsulfatase B)
- ZNF484 (zinc finger protein 484)
- CTNND2 (catenin delta 2)
- IRF9 (interferon regulatory factor 9)
- SEMG2 (semenogelin 2)
- FAM117A (family with sequence similarity 117 member A)
- RETREG1 (reticulophagy regulator 1)
- ZNF217 (zinc finger protein 217)
- GNAI1 (G protein subunit alpha i1)
- RGL3 (ral guanine nucleotide dissociation stimulator like 3)
- CEP76 (centrosomal protein 76)
- FAM20C (FAM20C golgi associated secretory pathway kinase)
- GGACT (gamma-glutamylamine cyclotransferase)
- ITGA6 (integrin subunit alpha 6)
- RNASEH2C (ribonuclease H2 subunit C)
- PKHD1L1 (PKHD1 like 1)
- DST (dystonin)
- RTN2 (reticulon 2)
- CTHRC1 (collagen triple helix repeat containing 1)
- MYO15A (myosin XVA)
- PMF1 (polyamine modulated factor 1)
- STYK1 (STY kinase 1)
- FBXO34 (F-box protein 34)
- GREB1 (growth regulating estrogen receptor binding 1)
- CYLD (CYLD lysine 63 deubiquitinase)
- KLHL20 (kelch like family member 20)
- LYRM1 (LYR motif containing 1)
- SLC66A2 (solute carrier family 66 member 2)
- POLE4 (DNA polymerase epsilon 4, accessory subunit)
- SUSD2 (sushi domain containing 2)
- DNAH12 (dynein axonemal heavy chain 12)
- UNKL (unk like zinc finger)
- ASB3 (ankyrin repeat and SOCS box containing 3)
- PDCD4 (programmed cell death 4)
- MINDY2 (MINDY lysine 48 deubiquitinase 2)
- ENTPD4 (ectonucleoside triphosphate diphosphohydrolase 4)
- WNT16 (Wnt family member 16)
- ZNF395 (zinc finger protein 395)
- MOSPD1 (motile sperm domain containing 1)
- SPC24 (SPC24 component of NDC80 kinetochore complex)
- UNG (uracil DNA glycosylase)
- CCDC150 (coiled-coil domain containing 150)
- ZBTB43 (zinc finger and BTB domain containing 43)
- PCBD1 (pterin-4 alpha-carbinolamine dehydratase 1)
- PDE5A (phosphodiesterase 5A)
- CYBRD1 (cytochrome b reductase 1)
- TRIB1 (tribbles pseudokinase 1)
- FAM241B (family with sequence similarity 241 member B)
- PEX1 (peroxisomal biogenesis factor 1)
- MT2A (metallothionein 2A)
- XIRP1 (xin actin binding repeat containing 1)
- MT1F (metallothionein 1F)
- ABCA7 (ATP binding cassette subfamily A member 7)
- RBL2 (RB transcriptional corepressor like 2)
- ARHGEF28 (Rho guanine nucleotide exchange factor 28)
- GUCD1 (guanylyl cyclase domain containing 1)
- S100A5 (S100 calcium binding protein A5)
- MBNL2 (muscleblind like splicing regulator 2)
- COQ8A (coenzyme Q8A)
- SEMG1 (semenogelin 1)
- RASSF8 (Ras association domain family member 8)
- PCBD2 (pterin-4 alpha-carbinolamine dehydratase 2)
- ST6GAL1 (ST6 beta-galactoside alpha-2,6-sialyltransferase 1)
- SLC25A52 (solute carrier family 25 member 52)
- ZNF696 (zinc finger protein 696)
- SYTL2 (synaptotagmin like 2)
- PABPC1 (poly(A) binding protein cytoplasmic 1)
- ZNF776 (zinc finger protein 776)
- RWDD4 (RWD domain containing 4)
- AP3M2 (adaptor related protein complex 3 subunit mu 2)
- H3C1 (H3 clustered histone 1)
- MCM9 (minichromosome maintenance 9 homologous recombination repair factor)
- ERBB3 (erb-b2 receptor tyrosine kinase 3)
- IRS2 (insulin receptor substrate 2)
- TRAK1 (trafficking kinesin protein 1)
- ALDH3B1 (aldehyde dehydrogenase 3 family member B1)
- MBOAT2 (membrane bound glycerophospholipid O-acyltransferase 2)
- GSTM5 (glutathione S-transferase mu 5)
- B2M (beta-2-microglobulin)
- HEXIM2 (HEXIM P-TEFb complex subunit 2)
- FKBP1A (FKBP prolyl isomerase 1A)
- PBXIP1 (PBX homeobox interacting protein 1)
- PRRX2 (paired related homeobox 2)
- PDLIM5 (PDZ and LIM domain 5)
- NEIL1 (nei like DNA glycosylase 1)
- ZNF302 (zinc finger protein 302)
- ZNRF1 (zinc and ring finger 1)
- NUDT1 (nudix hydrolase 1)
- UHMK1 (U2AF homology motif kinase 1)
- ENTR1 (endosome associated trafficking regulator 1)
- ZNF142 (zinc finger protein 142)
- DUOX1 (dual oxidase 1)
- TSTD2 (thiosulfate sulfurtransferase like domain containing 2)
- GALNT12 (polypeptide N-acetylgalactosaminyltransferase 12)
- MT1E (metallothionein 1E)
- ZMAT3 (zinc finger matrin-type 3)
- MRFAP1 (Morf4 family associated protein 1)
- MTUS1 (microtubule associated scaffold protein 1)
- PRR36 (proline rich 36)
- ASF1B (anti-silencing function 1B histone chaperone)
- SLC25A23 (solute carrier family 25 member 23)
- HAGH (hydroxyacylglutathione hydrolase)
- ESCO2 (establishment of sister chromatid cohesion N-acetyltransferase 2)
- MAP2 (microtubule associated protein 2)
- PDXK (pyridoxal kinase)
- DUSP6 (dual specificity phosphatase 6)
- ADGRF1 (adhesion G protein-coupled receptor F1)
- SINHCAF (SIN3-HDAC complex associated factor)
- VMP1 (vacuole membrane protein 1)
- TAPBP (TAP binding protein)
- XBP1 (X-box binding protein 1)
- GALNT5 (polypeptide N-acetylgalactosaminyltransferase 5)
- ZNF28 (zinc finger protein 28)
- SGCB (sarcoglycan beta)
- FAM120C (family with sequence similarity 120 member C)
- SET (SET nuclear proto-oncogene)
- GATC (glutamyl-tRNA amidotransferase subunit C)
- SHMT1 (serine hydroxymethyltransferase 1)
- DTX3L (deltex E3 ubiquitin ligase 3L)
- UBAP1 (ubiquitin associated protein 1)
- KCNAB2 (potassium voltage-gated channel subfamily A regulatory beta subunit 2)
- OSER1 (oxidative stress responsive serine rich 1)
- NR1H2 (nuclear receptor subfamily 1 group H member 2)

Down-regulated or lower (146):
ABHD2 ABTB2 ACTN2 ACTN4 AMMECR1L APOB APOE ASNS ATG4A ATP2C2 ATP8B3 B3GNT3 BAIAP2 BHLHA15 BRF2 CAB39L CAPZB CCDC73 CCNI CD63 CDC42EP2 CDK18 CEBPA CEBPB CECR2
CES3 CUX1 DIXDC1 DNAH8 DPY30 EIF1AX FAM53C FAM86B2 FBXO31 FBXO41 FGA FGF19 FGF2 FHIT FN1 FOXO3 GPT2 GRB10 GRK3 GRN GRPEL2 HERPUD1 HGFAC HOXB9 HSPA12B
HTATIP2 IBTK IFITM3 IGFBP6 INO80D KDF1 KIF1B KLHL18 KRT222 LMCD1 LMTK2 LRATD2 LRFN3 LSM11 MDM2 MED26 METTL4 METTL6 MID2 MTHFD2L MYCBP NCKAP5L NCOA4 NDFIP1 NIPA1
NR1D2 NRP1 PCK2 PDCD5 PDSS1 PFKFB1 PHLDB3 PIWIL2 PLD6 PLEC PLEKHA8 PLEKHH2 POFUT3 PPARG PSAT1 PSPH PTPRD PYGM PYROXD1 R3HDM4 RAET1G RBMS1 RELT RIPK4 SAT2
SCAND1 SEC61B SELENOW SEMA4B SEMA7A SERPINI1 SESN2 SH2B2 SH3RF2 SLC1A4 SLC1A5 SLC35F6 SLC38A1 SLC39A14 SLC39A3 SLC39A8 SLC3A2 SLC7A1 SLC7A11 SLC7A5 SLC7A6 SLCO4A1 STC2 STEAP2 SYNE1
TAX1BP1 TDG TIMM22 TMTC2 TNFRSF12A TNFRSF1A TRAF3IP2 TUB TUBE1 TULP4 UCHL5 UPP1 UST VAV1 WSB2 ZBTB49 ZEB1 ZNF175 ZNF410 ZNF805 ZXDC
